Organism: Homo sapiens
Source: KnockTF
Method: differential expression after knockdown or knockout of a transcription factor or cofactor; direction is not given

Most changed genes, in the source's order (500):
STAB2, CREB3L3, EBI3, SNAP91, CHIT1, CASR, KMO, XAF1, PSG4, MUC6, ATP6V1G2, MDFI, ZNF385B, ABCC3, DPYSL5, ST8SIA5, KLK4, SLC25A27, NOS1, B3GAT1, PLD5, DPP6, OR1D2, AMDHD1, IL1RAP,
EPX, TF, ESR1, SMYD1, CYP17A1, MYO7B, CLU, KCNQ2, OR2M4, SAMD11, PCDH7, VGLL3, GPR20, NID1, TMEM132B, OR4D1, ARPP21, ELSPBP1, CACNA1C, ADAM12, MOG, OR4K2, OSCP1, LSP1, PMEPA1,
SLC19A3, DDX60, NECTIN4, DNAH10, IL7R, CRIP1, INMT, KLK15, TRPM3, DOCK1, OR14J1, TUBB8, SMAD9, KCNC2, DTX3, PLXDC1, PPARGC1A, KLK3, SLC22A8, PI16, RNASE6, MED12L, LEFTY2, PLCB4, RAI2,
SLC47A1, BMPER, LRRC19, BMP7, SGCB, OR6M1, FGF8, CHRNA3, EPS8, SVOPL, SIGLEC15, HSD3B1, OR4N2, GLDC, CYP46A1, ISM2, CLDN2, FZD3, LOC339803, RAET1K, NKG7, APOA2, NID2, GABRA4, MAGEA10,
CD101, CDH13, DCLK2, SULT1A4, FAM180A, CMTM5, GGT6, HLA-DRA, GPR142, CRIP3, GEM, MSR1, CAP2, CALD1, HEG1, GRHL2, PAQR5, ADAMTS12, SLC1A7, TUB, KRT78, TNFSF15, ZNF479, ARMCX4, LOC344967,
HNRNPCL1, MARCHF10, ZFP91-CNTF, GBP3, RRAGD, DHRS9, RFX4, KCNS1, SELPLG, NRXN3, HBB, IGFBP3, HLA-F, TFAP2C, NRP1, NTN3, ST3GAL6, SLC13A5, ZMYND15, ATP10D, SLC22A1, CTNNA3, SIGLEC6, IL6R, OR2T29,
TRPC2, CTTNBP2, MYL7, LRRC4, RGPD5, OAS1, CCDC144BP, ALPP, ARSI, ZFP28, CCDC68, TNFSF8, MUC5B, ECE2, SLC5A10, LAMC2, P2RY4, HAPLN4, ACTL6B, MSH4, HCK, SLC6A4, APOA4, RORC, EPHA1,
HMGA2, SLC6A20, GRIK3, GRM5, SYNPO2, PLA2G4E, LTA, UPP1, SMO, RNF112, NRG2, SLFN12, CELSR1, SLC4A4, NECAB2, VWF, B4GALT6, CPM, DIP2C, OR1M1, KCNMB2, OSGIN1, SLC6A12, CACNB4, SULF2,
JAM2, BFSP1, CC2D2B, ATP8B1, GNAT2, EVC, FGFR2, HNF4A, KIR3DX1, CPE, GALNT3, NR4A3, CRISPLD1, F13A1, EPSTI1, THNSL2, ABI3BP, PM20D1, PCLO, LOC440040, ZNF492, TYROBP, SCNN1A, LRGUK, GBX1,
AP1M2, AMOTL2, APOA1, DNAAF8, ANGPT2, RASSF2, LFNG, WFIKKN2, KCNG2, BACE2, IPCEF1, ABHD12B, SIX3, CHRNA1, ALOX15, ZCCHC18, OR10K1, CACNG7, MMEL1, RELB, ITGB2, PPP1R1A, ALDH1L2, GNMT, PRSS2,
CD300C, PRRX2, GJA4, ASNS, TSSK2, LILRB4, TACR2, ASB2, PLA2G4C, GALR2, TMEM151A, NHERF4, CD44, RIMS4, ZNF423, GFRA1, HSPB8, RAB39B, PPP1R9A, ADORA1, TMEM200A, ATCAY, STOX2, CD163, ZFP42,
EPHB3, PRELP, PCDHA10, ADRA2B, CCL3L3, SYT11, CD200R1L, CSH2, SLC1A6, OPRM1, MIXL1, H1-6, ERC2, LILRA6, FOSL2, PACRG, IGFBP5, SAG, PTH1R, PSG5, TMEM150C, CNTNAP2, CDHR5, POU4F3, JAG1,
MYOF, DMKN, PTAFR, CD200R1, OR1F2P, TMIGD2, CTH, RASGRF1, GNLY, LRP3, C1QTNF2, DRD2, SYN2, OR51E2, CCDC110, NAALADL2, LRRC3B, XKRX, CALHM1, TPD52, SIGLEC5, IL1B, CHN2, EYS, LY6G6D,
SERPINE1, CRIP2, CELF4, TREM1, CPXM1, TTC9B, FITM1, PLPP3, CDYL2, GNG13, OPN1SW, NPR3, DAB2IP, FAM78B, DMGDH, LAMA3, ZNF532, CADPS2, HSD17B2, SLC8A3, CCNP, CYP2C18, FZD10, SLC26A8, SEC16B,
SFTPA1, BICC1, MYO5C, MRO, CD180, HAVCR2, SYCP3, GPR65, NTRK3, ZNF750, PADI1, ATP6V0D2, RGR, CACNA2D1, TIPE2, PRSS12, GLB1L3, TRHR, SCN4B, RGS6, PMCH, RIPK4, SRL, FSD2, BEND4,
OR2L2, CCL5, B3GNT6, INHBE, SCN4A, NRCAM, USHBP1, TRIM29, BCL2A1, RNASE4, KCNV2, ACSM2B, PROM2, PCDHB9, SNORA8, SPDYA, GADD45B, CD48, MTUS2, CCNB3, CACNA1B, GPR156, ZSCAN4, ZNF676, NEFL,
ACTL9, CDHR3, ADAP2, CLDN10, ADCY1, CALB2, HTRA3, MPO, FBXO15, ARG2, CTSW, HAL, GZMB, PXDN, DTX1, MYCBPAP, C1QL2, NR1I2, UNC5D, SIGLEC11, DCLK3, OR1A1, SLC22A13, LRRN3, GRM3,
DIO2, OR4E2, CRYBA4, WFS1, SLC22A11, ITLN1, OLFML1, FGD3, TBC1D26, MIR17HG, G0S2, ZNF831, SPACA3, MAGED4, OR9Q1, OR52B2, S1PR1, CLEC12A, ABCG2, KRT77, KLK8, LYPD5, CD74, ABTB2, AHNAK2,
IL24, LOXL2, KCNQ5, ADRA1D, WFDC1, NKPD1, OSBPL1A, PLD4, UACA, LILRB3, BARX1, HPR, ACSL5, ENHO, CYP2F1, NCF1, FLVCR2, LENEP, ARC, PSG3, GADD45G, PHOSPHO1, CDH26, PYY2, SYCE1L,
DAGLA, TMEM176A, ARHGAP31, PHF21B, DLX3, DDX25, SLC1A2, KCNIP3, DNAH6, IGFBP2, MYOT, TAF1L, GRM4, PRRG3, FST, ABCG5, UNC45B, PHLDB2, ZP1, TDO2, PTPRK, DRGX, RET, GP2, NLRP5

Perturbed factor: DPF2 (DataSet_02_014)
